# desoxycortone-6758

Organism: Homo sapiens
Source: Enrichr library Old CMAP
Set type: genes differentially expressed after treatment with a drug or compound
Resource: http://www.broadinstitute.org/cmap/

Up-regulated or higher (100):
KCNJ2, ZZEF1, TMEM231, RS1, PBXIP1, SLC16A3, CD79B, RHOT2, ADGRL3, TRPC3, RUNDC3A, IGLJ3, CCDC134, KIF26B, IL1RN, NPM3, PTGIR, VCAM1, NOVA2, PCDH11X, LLGL1, PTPN21, LMOD1, ZFP30, CCZ1,
KCNIP2, PADI4, IBSP, CDC42, DOK1, GRM2, MRPS18C, RPS3A, TRPC2, SLC7A9, IGFALS, AHNAK, REG1A, LOC90925, FUT3, GATA3, ZNF117, EPO, PPP2CB, ZFP64, HTR1D, ART1, SLC25A30, ID4, NMUR1,
SIT1, CD40LG, TSPAN2, ALDH1B1, CNPY4, ARHGAP35, ZFHX2, RIMS2, ADAM11, EGR1, PDE5A, IGFBP1, POU4F1, DLX2, KCNQ2, POU6F1, ACVR1B, TNFSF10, PARVA, BAZ2A, PHF8, L3MBTL1, TSKS, BTF3P11, CHRNA4,
SASH3, TTLL4, MEAK7, BEST2, AIF1, CSF1, RAP2B, CEL, NEK1, A4GALT, PNLIPRP1, MEF2D, GPR85, RUNX1, PAEP, S1PR2, KCNA5, ALDOB, IGF1, POM121L9P, ONECUT2, ARTN, DEFB4A, PAOX, HRG

Down-regulated or lower (100):
TAGLN3, LRRC37A4P, ARHGEF1, CBL, DCLRE1A, SLC14A1, KIAA0319L, PLEKHA6, CIRSR, CISH, VCPIP1, RAB3A, RPGRIP1L, ZBTB22, KRT8P12, FOXRED2, ZNF324, THBS3, AGO4, DDX31, CPZ, AKT1, PRAMEF10, PDE6C, FLT4,
FPGS, ANKFY1, ASPSCR1, ZNF215, C1orf105, IPO8, PLCB3, CDK6, ADCY6, GTF2A1, NEUROD1, LIFR, MCMBP, LOC80054, SPEG, PPP2R1A, SND1-IT1, FNTB, SLC17A5, LOC100286972, IBA57, PHEX, DNAJB2, CLDN15, TTPAL,
CNIH3, UTRN, DHX38, GRB7, CBLIF, FAM186A, EML4, PDK4, NSD1, HDAC7, EFNA3, IL7R, CYP2R1, BFSP1, DCSTAMP, PNRC1, FRMD8, VGF, PAX9, GSE1, DLK2, PLEKHB1, ZNF747, MYO1D, ATP1A3,
GPC3, XPNPEP3, HOXA6, NPIPB15, DAGLA, PCDHA5, TRPV6, TNFSF9, HERC5, FBXW7, UGT8, CNNM4, LOC100287590, ANP32A-IT1, MRNIP, TSC22D4, PIK3R2, GCNT2, PGPEP1, USP5, TBC1D8B, FZD8, CD79A, CNN1, DHRS11
